# dextromethorphan-5401

Organism: Homo sapiens
Source: Enrichr library Old CMAP
Set type: genes differentially expressed after treatment with a drug or compound
Resource: http://www.broadinstitute.org/cmap/

Up-regulated or higher (100):
AKR1B1, ALDOB, AP5Z1, APOE, BAIAP3, BBOX1, BGN, BHLHE40, C8B, CALCB, CALML3, CAMK2G, CBFA2T2, CCT8, CFHR4, CHN2, CLDN17, CNTRL, COMT, CYP2A6, DDX60, DMPK, DOK5, DTNA, DYSF,
ECM1, EFNB3, ENTPD1, FBXL7, FGF23, FHL1, FKBP8, FLI1, GABRR2, GAS7, H2AC15, HAMP, HAO2, HDAC7, HERC5, HEY1, HOXC4, HPGD, HPSE2, IFI27, IFI6, IFIT1, IFITM1, IGFBP5, IL11,
IMPG2, IRF9, ISG15, ITPK1, JMJD4, KCNAB1, KDM4B, KIF1C, KLHL22, KLHL25, KMT2A, LAMC2, LAT2, LOC100290557, LRP12, MLXIP, MR1, MST1, MUC3B, MYO7A, NCF4, NPR3, NXPH4, OAS3, OPRPN,
PDE3B, PIGC, PLCB3, PMFBP1, POMT2, PRB1, PRR5L, RAB3GAP2, RAPGEF2, RERE, RNF5, RPL10L, RPS28, SAP30L-AS1, SLC24A3, SPHK2, SPTBN1, TAP2, TMLHE, TPMT, USP19, WDR59, XRCC6, ZNF358, ZNF484

Down-regulated or lower (100):
CCZ1B ZNF862 RAB3A CHST11 APLP1 EGFL7 AKR1B10 ACO1 GNG4 GNA14 MRPS18C TINF2 MTNAP1 THRAP3 PTK6 ZNF10 CIC TRIM36 PCDHGB5 SETD1A LOC100288387 SLC25A23 ZNF250 CAPN15 SCAI
NOL10 GPR143 DUSP13B MYOZ3 VEGFC LOC202181 DOCK1 H1-3 CASP3 HSPA1L CDK5RAP2 SMPDL3B CD302 GNL1 ARHGDIG IPO8 PAIP2B CYP27B1 GBP2 DVL1 TRAF6 SERPINA5 CGREF1 SMIM14 NAA80
VCPIP1 TRPV1 TMEM121 SLIT2 LRRC61 CCDC186 OR7E156P KDM7A GCNT2 RNF19A PTPRU GFPT2 FBXL2 CORT PLEKHA6 PGAP1 H3C2 PGR EXD3 GAMT ZNF282 BRINP2 LMNB1 ARHGEF26 MAP3K1
MAP3K20 CYP4F11 MPI POM121 SLC20A2 NFKBIL1 ROM1 DGKE MCOLN1 RHBDF2 ZNF639 CLIC2 ERN2 ARID3B ZSCAN26 CLSPN RAB3IL1 RAB3D SYCP2 TFPI2 OPA3 CD79B TNFSF13 TPCN1 SPINK5
